Set: AE-89-KX47_10uM
Species: Homo sapiens
Database: Harmonizome dataset NIBR DRUG-seq U2OS MoA Box Gene Expression Profiles
Description: Dose=10uM (Novartis)
Set type: drug perturbation
Association: gene-drug perturbation associations by differential expression of gene following drug perturbation
Measurement: gene expression by RNA-seq

Increased expression (2):
ARF1, RRM2
